Gene list: CRCGN017_MCF10A.TP53.M_24H:O04
Species: Homo sapiens
Database: Harmonizome dataset Carcinogenome Chemical Perturbation Carcinogenicity Signatures
Description: UnTrt perturbation at 24 h in MCF10A.TP53.M (Carcinogenome)
Set type: small molecule perturbation
Association: gene-small molecule perturbation associations by differential expression of gene following small molecule perturbation
Measurement: gene expression by L1000 assay

Increased expression (20):
- UBQLN2 (ubiquilin 2)
- STK10 (serine/threonine kinase 10)
- ADO (2-aminoethanethiol dioxygenase)
- SPAG4 (sperm associated antigen 4)
- DYRK3 (dual specificity tyrosine phosphorylation regulated kinase 3)
- SLC25A13 (solute carrier family 25 member 13)
- AGR2 (anterior gradient 2, protein disulphide isomerase family member)
- HSD17B11 (hydroxysteroid 17-beta dehydrogenase 11)
- FZD7 (frizzled class receptor 7)
- CTCF (CCCTC-binding factor)
- VPS28 (VPS28 subunit of ESCRT-I)
- FUBP3 (far upstream element binding protein 3)
- NRBF2 (nuclear receptor binding factor 2)
- SERF1A (small EDRK-rich factor 1A)
- HNRNPAB (heterogeneous nuclear ribonucleoprotein A/B)
- RBM22 (RNA binding motif protein 22)
- NUDT19 (nudix hydrolase 19)
- ZBTB35 (zinc finger and BTB domain containing 35)
- CGRRF1 (cell growth regulator with ring finger domain 1)
- CBLL1 (Cbl proto-oncogene like 1)

Decreased expression (18):
HMG20B, HAT1, PMM2, KIF20A, NUP85, GDF15, TUBA4A, NT5DC2, TIMM9, KDM3A, GRN, MRPL58, PRUNE2, TRIB3, TMEM94, STXBP2, NAT9, SCN3A
